3hr griseofulvin
Rattus norvegicus, Enrichr library TG GATES 2020

Set type: genes differentially expressed in rat or human cells and tissues after a compound
Resource: https://toxico.nibiohn.go.jp/english/

Genes (113):
- Adgrf5 (adhesion G protein-coupled receptor F5)
- Adh7 (alcohol dehydrogenase 7 (class IV), mu or sigma polypeptide)
- Akap8l (A-kinase anchoring protein 8 like)
- Alas1 (5'-aminolevulinate synthase 1)
- Ammecr1l (AMMECR1 like)
- Amotl2 (angiomotin like 2)
- Ankrd44 (ankyrin repeat domain 44)
- Apbb3 (amyloid beta precursor protein binding family B member 3)
- Arrdc3 (arrestin domain containing 3)
- Atf4 (activating transcription factor 4)
- B4galnt1 (beta-1,4-N-acetyl-galactosaminyl transferase 1)
- Ccdc59 (coiled-coil domain containing 59)
- Cdh17 (cadherin 17)
- Chn1 (chimerin 1)
- Cited2 (Cbp/p300 interacting transactivator with ED-rich tail 2)
- Cnot9 (CCR4-NOT transcription complex subunit 9)
- Cpb1 (carboxypeptidase B1)
- Crebl2 (cAMP responsive element binding protein-like 2)
- Cxcl1 (C-X-C motif chemokine ligand 1)
- Cyb5b (cytochrome b5 type B)
- Cyp26a1 (cytochrome P450, family 26, subfamily a, polypeptide 1)
- Cyp2j3 (cytochrome P450, family 2, subfamily j, polypeptide 3)
- Dact2 (dishevelled-binding antagonist of beta-catenin 2)
- Dph5 (diphthamide biosynthesis 5)
- Eif4ebp3 (eukaryotic translation initiation factor 4E binding protein 3)
- Epb41l5 (erythrocyte membrane protein band 4.1 like 5)
- Fam163b (family with sequence similarity 163, member B)
- Fam89a (family with sequence similarity 89, member A)
- Fkbp5 (FKBP prolyl isomerase 5)
- Foxa1 (forkhead box A1)
- Foxp1 (forkhead box P1)
- Fzd4 (frizzled class receptor 4)
- Gadd45b (growth arrest and DNA-damage-inducible, beta)
- Gde1 (glycerophosphodiester phosphodiesterase 1)
- GM20498
- Gsta3 (glutathione S-transferase alpha 3)
- Hspb8 (heat shock protein family B (small) member 8)
- Hycc2 (hyccin PI4KA lipid kinase complex subunit 2)
- Ift25 (intraflagellar transport 25)
- Il6st (interleukin 6 cytokine family signal transducer)
- Insig2 (insulin induced gene 2)
- Jam2 (junctional adhesion molecule 2)
- Jund (JunD proto-oncogene, AP-1 transcription factor subunit)
- LOC102554026 (uncharacterized LOC102554026)
- Lpin1 (lipin 1)
- Lpin2 (lipin 2)
- Lratd2 (LRAT domain containing 2)
- Ly6e (lymphocyte antigen 6 family member E)
- Lyz2 (lysozyme 2)
- Mdm2 (MDM2 proto-oncogene)
- Me1 (malic enzyme 1)
- Mup4l1 (major urinary protein 4 like 1)
- Nfkbiz (NFKB inhibitor zeta)
- Nim1k (NIM1 serine/threonine protein kinase)
- Nnmt (nicotinamide N-methyltransferase)
- Noct (nocturnin)
- Nqo1 (NAD(P)H quinone dehydrogenase 1)
- Nr0b2 (nuclear receptor subfamily 0, group B, member 2)
- Nr1i3 (nuclear receptor subfamily 1, group I, member 3)
- Nr5a2 (nuclear receptor subfamily 5, group A, member 2)
- Nrip1 (nuclear receptor interacting protein 1)
- Oaf (out at first homolog)
- Obp3 (alpha-2u globulin PGCL4)
- Olr59 (olfactory receptor 59)
- Omd (osteomodulin)
- Pabpn1 (poly(A) binding protein, nuclear 1)
- Pcm1 (pericentriolar material 1)
- Pcsk9 (proprotein convertase subtilisin/kexin type 9)
- Pdk4 (pyruvate dehydrogenase kinase 4)
- Pdp2 (pyruvate dehydrogenase phosphatase catalytic subunit 2)
- Pdxkl1 (pyridoxal kinase like 1)
- Pfkfb1 (6-phosphofructo-2-kinase/fructose-2,6-biphosphatase 1)
- Pkdcc (protein kinase domain containing, cytoplasmic)
- Pkp2 (plakophilin 2)
- Pmepa1 (prostate transmembrane protein, androgen induced 1)
- Ppp1r10 (protein phosphatase 1, regulatory subunit 10)
- Ppp1r15a (protein phosphatase 1, regulatory subunit 15A)
- Prmt2ip (PRMT2 interacting protein)
- Prpf4b (pre-mRNA processing factor 4B)
- Psme4 (proteasome activator subunit 4)
- Ptgfrn (prostaglandin F2 receptor inhibitor)
- Ptpn21 (protein tyrosine phosphatase, non-receptor type 21)
- Rbm39 (RNA binding motif protein 39)
- Rdh14 (retinol dehydrogenase 14)
- RGD1559600 (RGD1559600)
- Ring1 (ring finger protein 1)
- RPS4L
- Scly (selenocysteine lyase)
- Serf1 (small EDRK-rich factor 1)
- Shb (SH2 domain containing adaptor protein B)
- Shld2 (shieldin complex subunit 2)
- Slc25a25 (solute carrier family 25 member 25)
- Slc46a3 (solute carrier family 46, member 3)
- Slfn3 (schlafen 3)
- Sltm (SAFB-like, transcription modulator)
- Sorl1 (sortilin related receptor 1)
- Spink1 (serine peptidase inhibitor, Kazal type 1)
- Srxn1 (sulfiredoxin 1)
- Stard4 (StAR-related lipid transfer domain containing 4)
- Tcn2 (transcobalamin 2)
- Tfrc (transferrin receptor)
- Tmco6 (transmembrane and coiled-coil domains 6)
- Tppp (tubulin polymerization promoting protein)
- Tsku (tsukushi, small leucine rich proteoglycan)
- Tspyl4 (TSPY-like 4)
- Tut4 (terminal uridylyl transferase 4)
- Tyw1 (tRNA-yW synthesizing protein 1 homolog)
- Ugt2b (UDP glycosyltransferase 2 family, polypeptide B)
- Ugt2b34l1 (UDP glucuronosyltransferase 2 family, polypeptide B34 like 1)
- Uspl1 (ubiquitin specific peptidase like 1)
- Zfand2a (zinc finger AN1-type containing 2A)
- Zfc3h1 (zinc finger, C3H1-type containing)
- Zfp958l1 (zinc finger protein 958 like 1)
